Organism: Homo sapiens
Source: Harmonizome dataset CMAP Signatures of Differentially Expressed Genes for Small Molecules
Set type: small molecule perturbation
Association: gene-small molecule associations by differential expression of gene following small molecule perturbation
Measurement: gene expression by microarray

Increased expression (99):
- ABCC9 (ATP binding cassette subfamily C member 9)
- ANP32A-IT1 (ANP32A intronic transcript 1)
- AOC3 (amine oxidase copper containing 3)
- ARHGAP26 (Rho GTPase activating protein 26)
- ATF6B (activating transcription factor 6 beta)
- BBS9 (Bardet-Biedl syndrome 9)
- BEX1 (brain expressed X-linked 1)
- BLK (BLK proto-oncogene, Src family tyrosine kinase)
- BMPR1B (bone morphogenetic protein receptor type 1B)
- C1orf116 (chromosome 1 open reading frame 116)
- CADM3 (cell adhesion molecule 3)
- CCL13 (C-C motif chemokine ligand 13)
- CD4 (CD4 molecule)
- CD58 (CD58 molecule)
- CDK10 (cyclin dependent kinase 10)
- CELA2A (chymotrypsin like elastase 2A)
- CHRNA10 (cholinergic receptor nicotinic alpha 10 subunit)
- CNTNAP2 (contactin associated protein 2)
- COL1A1 (collagen type I alpha 1 chain)
- COMT (catechol-O-methyltransferase)
- CTDSPL (CTD small phosphatase like)
- CTNND2 (catenin delta 2)
- CWF19L1 (CWF19 like cell cycle control factor 1)
- DGCR5 (DiGeorge syndrome critical region gene 5)
- DGKI (diacylglycerol kinase iota)
- DHRS7 (dehydrogenase/reductase 7)
- DSC1 (desmocollin 1)
- EDN3 (endothelin 3)
- EPYC (epiphycan)
- ERN2 (endoplasmic reticulum to nucleus signaling 2)
- FGFR2 (fibroblast growth factor receptor 2)
- FRK (fyn related Src family tyrosine kinase)
- FYB1 (FYN binding protein 1)
- GHRHR (growth hormone releasing hormone receptor)
- GJB3 (gap junction protein beta 3)
- GREM1 (gremlin 1, DAN family BMP antagonist)
- GRK2 (G protein-coupled receptor kinase 2)
- GRWD1 (glutamate rich WD repeat containing 1)
- HEG1 (heart development protein with EGF like domains 1)
- HES2 (hes family bHLH transcription factor 2)
- HNF4A (hepatocyte nuclear factor 4 alpha)
- HNRNPM (heterogeneous nuclear ribonucleoprotein M)
- HRG (histidine rich glycoprotein)
- HTR3B (5-hydroxytryptamine receptor 3B)
- IFT38 (intraflagellar transport 38)
- ITGA7 (integrin subunit alpha 7)
- KDM6B (lysine demethylase 6B)
- KRTAP9-9 (keratin associated protein 9-9)
- LEF1 (lymphoid enhancer binding factor 1)
- LILRB3 (leukocyte immunoglobulin like receptor B3)
- LMO7 (LIM domain 7)
- MCF2L (MCF.2 cell line derived transforming sequence like)
- MEG3 (maternally expressed 3)
- MMP11 (matrix metallopeptidase 11)
- MRC2 (mannose receptor C-type 2)
- NAB1 (NGFI-A binding protein 1)
- NDUFA2 (NADH:ubiquinone oxidoreductase subunit A2)
- NF2 (NF2, moesin-ezrin-radixin like (MERLIN) tumor suppressor)
- NIPAL3 (NIPA like domain containing 3)
- PATJ (PATJ crumbs cell polarity complex component)
- PAX2 (paired box 2)
- PDLIM3 (PDZ and LIM domain 3)
- PDLIM5 (PDZ and LIM domain 5)
- PGF (placental growth factor)
- PHF20L1 (PHD finger protein 20 like 1)
- PIGO (phosphatidylinositol glycan anchor biosynthesis class O)
- POFUT1 (protein O-fucosyltransferase 1)
- POM121 (POM121 transmembrane nucleoporin)
- PPFIBP2 (PPFIB scaffold protein 2)
- PPP1R1A (protein phosphatase 1 regulatory inhibitor subunit 1A)
- PRF1 (perforin 1)
- PTP4A3 (protein tyrosine phosphatase 4A3)
- RPL23AP32 (ribosomal protein L23a pseudogene 32)
- RPS6KB1 (ribosomal protein S6 kinase B1)
- SEC14L4 (SEC14 like lipid binding 4)
- SELENOP (selenoprotein P)
- SEMA4F (ssemaphorin 4F)
- SIGLEC8 (sialic acid binding Ig like lectin 8)
- SLC19A1 (solute carrier family 19 member 1)
- SLC4A3 (solute carrier family 4 member 3)
- SLC7A9 (solute carrier family 7 member 9)
- SLCO4C1 (solute carrier organic anion transporter family member 4C1)
- SPRR2B (small proline rich protein 2B)
- SRD5A3 (steroid 5 alpha-reductase 3)
- SRGAP3 (SLIT-ROBO Rho GTPase activating protein 3)
- SRSF7 (serine and arginine rich splicing factor 7)
- SULF1 (sulfatase 1)
- SULT2A1 (sulfotransferase family 2A member 1)
- TAF6L (TATA-box binding protein associated factor 6 like)
- TAOK3 (TAO kinase 3)
- TAPBP (TAP binding protein)
- THEMIS2 (thymocyte selection associated family member 2)
- TMOD1 (tropomodulin 1)
- TNFAIP3 (TNF alpha induced protein 3)
- TP63 (tumor protein p63)
- TUBGCP2 (tubulin gamma complex component 2)
- XYLB (xylulokinase)
- ZNF467 (zinc finger protein 467)
- ZNF771 (zinc finger protein 771)

Decreased expression (94):
ABCG2, ADGRB2, ADTRP, AFAP1, AIM2, ALKBH4, APOBEC3F, ASH1L, ASTN1, BRIP1, C1QTNF1, CDH10, CEP112, CGA, CHRNB1, CIDEC, CRISP2, CRYBB2P1, DAGLA, DEF6, DFFB, DUOX2, DUSP10, EYA3, FAM110B,
FARP2, FGF6, FILIP1L, FMO4, GCNT2, GPC3, GRTP1, GUCY1B2, H2AC16, HEYL, HOXB9, HRH2, HSPA1L, IFIT3, IGKV3-20, IL32, KBTBD11, KIAA0513, KLF2, KRT20, LBX1, LIG4, LIME1, LSM14B, MAGEF1,
MFSD6, MMP2, MPP3, MRPL44, MTSS2, MX1, MYO1F, NDE1, NEUROD1, NR1H4, NSUN6, NTF3, NYNRIN, OLFM4, OR1G1, PACSIN3, PAK3, PALMD, PDE8B, PHC1, PLA2G2A, PLAAT4, PLEKHB1, PLVAP, PRM2,
PRR14L, PTK7, PXMP4, RPS17P5, SAYSD1, SETD6, SLC12A9, SLN, ST6GALNAC2, STAG3L4, TINAGL1, TMEM53, TMPRSS4, TOM1, TRMT9B, ZNF208, ZNF606, ZNF747, ZNF813

Gene set: dehydrocholic acid-4620
